Set: BRD-K52321331_-666_MCF7_24.0_h_10.0_um
Species: Homo sapiens
Database: Harmonizome dataset LINCS L1000 CMAP Signatures of Differentially Expressed Genes for Small Molecules
Set type: small molecule perturbation
Association: gene-small molecule associations by differential expression of gene following small molecule perturbation
Measurement: gene expression by L1000 assay

Increased expression (85):
SNHG32, PSAT1, SYT1, PGM1, NUPR1, TTC3, HILPDA, XPNPEP1, ZMAT3, AGR2, NEDD9, SLC6A8, ZNF91, ALOX5AP, PGK1, BHLHE40, NDRG1, LYST, CCNI, RELB, DDB2, ALDOC, TXNIP, ACLY, TSC22D3,
YPEL5, P4HA2, PGGHG, DDIT4, ABAT, KDM3A, CCNB1IP1, IGHD, BNIP3, IGKC, P4HA1, MME, PHGDH, IGFBP3, BNIP3L, QPRT, DST, MBNL2, 1060P11.3, CAMK2N1, MXI1, SCD, HMOX1, OGA, STC1,
LCN2, NAP1L1, IGFBP5, CNPY3, SLC7A11, IGKV1-5, CDKN1A, MYO10, SPOCK1, CST7, ENPP1, SHC1, SLC2A3, TXNRD1, ROBO1, POLD4, HOXC10, VEGFA, FBN2, EIF3L, NOTCH1, CCNG2, SULF1, MVP, ASNS,
TMEM158, WIPI1, PLOD2, MAN1A1, NEBL, ADD3, CEACAM6, PERP, PCP4, CD24

Decreased expression (62):
ADO C3 C7 CA12 CA2 CCNA2 CCNB1 CDC20 CDK1 CDKN1B CDKN3 CKS2 CLEC2B CNDP2 DCK DEPDC1 DLGAP5 DPYD EFEMP1 FABP5 GABRP GAS2L1 GGCX GOLT1B GRB14
HEXIM1 HMGN3 HOPX HPGD HSPA14 KIF20A KRT1 KRT10 KRT14 LPL LYPLA1 MAGEA3 MBOAT7 MCAM MECOM MRPS30 OIP5 PBK PLK1 POLE2 POLR2L POSTN PUF60 SCAND1 SERPING1
SLC25A32 SRSF6 SYNCRIP SYNM TLCD3A TLE1 TMPO TOB1 TXNL4A UBE2S VTCN1 YME1L1
